# BRD-K79259477_KIN001-265_HEPG2_24_h_0.04_um

Organism: Homo sapiens
Source: Harmonizome dataset LINCS L1000 CMAP Signatures of Differentially Expressed Genes for Small Molecules
Set type: small molecule perturbation
Association: gene-small molecule associations by differential expression of gene following small molecule perturbation
Measurement: gene expression by L1000 assay

Increased expression (65):
1060P11.3 ABAT ADH1B AGT AKR1C1 AKR1C2 AKR1C3 ALOX5 AMACR ANPEP ASS1 BASP1 BEX1 CBS CDH2 CEBPA CFB CFI CSTA CXCL6 CYFIP2 CYP2B7P DDB2 DDIT4 DDX3Y
DEFB1 FADS1 FEZ1 FGFR3 GPER1 GSTA1 GSTA4 HACD2 HCP5 HMGCS1 HMOX1 HSDL2 ID2 IGFBP5 ISYNA1 KCNJ15 LAMA3 MAF MINDY1 MMP10 MMP7 MSMO1 NRIP1 PBLD PIK3R1
PRKAR2B PYCARD RETREG1 S100A8 SERPINA3 SLC26A2 SLC4A4 SPINK1 SULT1A1 SULT1A2 SYNE2 TMEM97 TMT1A TSPYL5 TST

Decreased expression (78):
IDO1, TSPAN5, IER3, PHLDA2, AP1S1, IGHM, CEMIP2, GASK1B, SOX4, MT1X, TM9SF3, AKAP12, THBS1, ANXA1, CXCL9, COL1A2, TPM2, HPCAL1, CST3, RFTN1, C3orf52, TIMP1, KRT18, GBP1, MBNL2,
APP, CTSC, FBN1, SOX9, MT2A, MT1HL1, CXCL10, RGCC, CRYBG3, SERPINE1, MCL1, FOSL1, TM4SF1, FOXF1, CCN2, CCN1, RRS1, CXCL11, MT1E, ASPH, IGF2BP3, SLC16A3, HOXB6, TJP2, ENO1,
ISG15, SPRED2, CXCL14, ELK3, SLC12A2, FGFR1, ADAM9, MAFF, DUSP6, PRKCH, KRT8, PNO1, CD9, VWF, PHLDA1, GALNT7, XIST, MT1G, WARS1, ICAM1, EGR1, RIOX2, F2RL1, PLCB4, DUSP5,
AREG, RPIA, EMP1
